Gene set: PNU-120596
Species: Homo sapiens
Database: Harmonizome dataset DeepCoverMOA Drug Mechanisms of Action
Link: https://pubchem.ncbi.nlm.nih.gov/compound/311434
Set type: drug perturbation
Association: gene-small molecule associations by differential expression of gene following small molecule perturbation
Measurement: protein expression by mass spectrometry

High expression (99):
SNED1, NUDT6, MCM9, HMCES, DDX19A, DNAAF2, SOX4, IQSEC2, IFIT1, SEMA6B, CCNA1, SLC1A3, SYTL3, RPS13, CDKN3, NAV3, JPT1, TSR2, PIMREG, USP3, IFIT3, KLHL21, REX1BD, BCL9, CINP,
ARHGEF39, DEPDC1, ZNF160, RAET1G, ZMYM6, RFLNB, KITLG, TIMM8B, TRAF5, SLC25A39, KIF18B, KMT5B, SNX10, PRELID3B, SLC27A3, POLR2I, POLR3K, SDC1, SLBP, RNF166, AP4M1, F3, SH2B1, NAA40, PSRC1,
M1AP, DUOX1, PRXL2C, INPP4B, TM2D3, DIXDC1, ASB1, KRIT1, NQO2, AZIN1, ZNF436, DCLRE1B, ITGB1BP1, CFAP97, ZWINT, FKBP7, PCLAF, PLD6, PROCR, MARCHF7, PLK2, HSF2, TNS3, PITX2, CDC6,
JDP2, AMDHD1, NMU, MAGEA6, TANK, NTAN1, ZNF557, LSM10, TTK, QSER1, HDDC2, KICS2, EFCAB7, SPHK2, DONSON, N4BP2L2, ABHD17C, NECTIN2, FANCL, BORCS7, UBE2T, RUFY3, TROAP, FCHSD2

Low expression (99):
SAXO6, DNAH12, PIP, FGFBP1, TSPAN3, TNFRSF10D, SUPT3H, PARP12, PGPEP1, DENND4A, ALDH1A3, H1-0, ADGRF1, ERO1B, CD40, NUDT18, ACTMAP, PPP1R11, USP19, PIGO, PTTG1IP, SERINC5, TRPM7, ICAM5, CD63,
CCDC88A, TREX1, PUM2, TUBAL3, CDH1, EPHA5, TMEM59, TNFRSF6B, CPOX, ALDH1A1, SLC2A1, PRMT6, NDRG1, APOB, AZGP1, VTN, TMSB10, TMBIM6, SPEG, ATP13A2, MB21D2, TXNRD1, MEGF8, FTL, FAM133B,
TPPP, PRG4, LAPTM4A, SPRED2, BTBD3, HM13, PKLR, BAK1, ZNF740, HAL, PNPLA8, TMEM200A, CCDC158, ANGPTL4, NGLY1, SLC49A4, NR2F2, SLC43A2, ALDH1A2, ATPAF2, F8, SGSH, SYNGAP1, SEC14L2, GDA,
FBXL15, GTF2A2, SLC6A8, REV3L, PRMT8, MSLN, ITM2C, PIP4P1, CDK10, NAXD, PIP4K2A, GALE, LMBRD1, GPRASP2, NLGN2, PLPP3, G6PD, HES1, CRIP2, IDH2, FDFT1, INHBA, ACP6, PRAG1
